# CRCGN015_MCF10A.WT.HP_24H:L16

Organism: Homo sapiens
Source: Harmonizome dataset Carcinogenome Chemical Perturbation Carcinogenicity Signatures
Set type: small molecule perturbation
Association: gene-small molecule perturbation associations by differential expression of gene following small molecule perturbation
Measurement: gene expression by L1000 assay

2,3-dibromo-1-propanol 100.8 um perturbation at 24 h in MCF10A.WT.HP (Carcinogenome)

Increased expression (13):
SPAG4 MAMLD1 PPP1R13B BMP4 MINDY1 APBB2 DHRS2 SNAP25 TLCD3A SCG5 CDK19 GOLGA6L9 GPATCH8

Decreased expression (16):
- DNAJA3 (DnaJ heat shock protein family (Hsp40) member A3)
- COG2 (component of oligomeric golgi complex 2)
- CHMP4B (charged multivesicular body protein 4B)
- CCNB2 (cyclin B2)
- ARPP19 (cAMP regulated phosphoprotein 19)
- CNDP2 (carnosine dipeptidase 2)
- TCTA (T cell leukemia translocation altered)
- TENT4A (terminal nucleotidyltransferase 4A)
- STAT1 (signal transducer and activator of transcription 1)
- PAM16 (presequence translocase associated motor 16)
- HSPA8 (heat shock protein family A (Hsp70) member 8)
- SCYL3 (SCY1 like pseudokinase 3)
- RNF111 (ring finger protein 111)
- RMDN3 (regulator of microtubule dynamics 3)
- PAQR4 (progestin and adipoQ receptor family member 4)
- EDC3 (enhancer of mRNA decapping 3)
